TBCD
Homo sapiens, Harmonizome dataset CM4AI KOLF21J CRISPRi Gene Perturbation Atlas

tubulin folding cofactor D. Cofactor D is one of four proteins (cofactors A, D, E, and C) involved in the pathway leading to correctly folded beta-tubulin from folding intermediates. Cofactors A and D are believed to play a role in capturing and stabilizing beta-tubulin intermediates in a quasi-native confirmation. Cofactor E binds to the cofactor D/beta-tubulin complex; interaction with cofactor C then causes the release of beta-tubulin polypeptides that are committed to the native state. [provided by RefSeq, Jul 2008] (NCBI Entrez Gene Database, 6904)

Set type: gene perturbation
Association: gene-gene perturbation associations by differential expression of gene A following perturbation of gene B
Measurement: gene expression by RNA-seq

Increased expression (1000):
ITGA7, CPEB3, GSDMD, TRAPPC6A, COBLL1, FBXO15, CCDC71, UNC50, UNC5C, NDEL1, GAS2L1, BPNT1, BCL2, ADGRL4, TSPAN16, CDH24, HSPA4L, CD27, NID2, TYMP, CPXM2, NFKBIZ, RNF208, CRADD, LRRC9,
LRRC7, KBTBD8, ABCB8, DMRTA1, LRRC17, RELT, PATL1, TTC14, PTDSS2, RNF123, DDX25, SCARF2, ALKBH1, APBB1, CCNDBP1, SARM1, DNAJC15, SLC12A4, CDH12, CDH18, FBP2, IL20RA, WFDC3, OLFML3, JAK2,
PDE2A, NR2C2AP, KIF9, EVA1C, FAM50B, MPV17L, RAD51D, GRK5, C2orf15, KIAA1549L, POLD4, AP4B1, NSUN5, CSF2RA, KLHDC9, RND1, TMEM101, FBXL3, ACD, CPM, HHIP, TM9SF1, CLK4, GOLT1A, BOLL,
IFIH1, C3orf49, TRIM25, GSAP, BAG3, ZNF385A, PICK1, PPCS, SLC24A1, EXOSC5, TULP1, TIMP4, HLA-E, MGAT5B, PAQR5, PAQR4, FGF19, MXD4, CD8B, RBKS, MAPK8IP3, DGAT1, CIB1, CASR, SLC38A10,
RIOK3, CAMK2N2, CAMK2N1, WNT9A, CSTF2, CDYL2, TMEM80, LTB4R, ARL4D, STK32B, TET2, OGFOD3, POLR1E, C5orf34, ENG, SCIN, SLCO6A1, CCDC80, SDC1, ENC1, ARID5B, SENP7, RASIP1, SLC10A3, SERTM1,
ZNF263, ITIH5, INTS5, C2orf76, TCEAL5, SP6, VCX, TUBG2, CORO6, MANEAL, ZNF692, ZBTB32, MX1, CR1, KCNE5, FOXO3B, CA13, CD74, COX15, PER2, ASCC2, SNPH, EPS8, CNFN, HSBP1L1,
ZNF790, CXCL3, HAUS3, TNFAIP6, PSENEN, FABP6, EFNA4, EFNA3, CBLC, ZNF48, DNALI1, DDR2, LMO2, NME5, OPRD1, P4HA1, RRAS, DMAP1, CDNF, TMEM151B, PKP3, SLC35G1, LNX1, EHD2, THAP5,
THAP8, SLC16A14, SLC16A12, CYTIP, JUNB, ASF1A, NAB2, ZSCAN5A, ECSIT, BAHD1, CRTC3, SDHAF1, ABCC8, ABCC6, KDM3A, EIF2B2, ZMAT1, MBNL3, ZNF517, FSIP1, BAD, DOT1L, SLC22A15, C1orf210, MICAL1,
ESPL1, E2F1, RAB4B, PEX6, TSSC4, TRIM61, FGFRL1, COL1A1, DSCAML1, TMEM234, ING1, ACP5, PRSS12, PRSS16, MTMR8, TGFBR3L, UBXN8, UBXN6, ESR2, CFAP46, ZIK1, DVL1, PSME2, PSMC3IP, CEP135,
SOCS2, ARFIP2, GDF5, FAM133A, PDIK1L, AMOT, SH3BP1, TSPAN2, RANGRF, TMEM42, SLC1A4, STX1A, ADGRG2, FAM185A, RNF144B, FKBP7, CGAS, TIMM29, NSMCE3, RAMAC, MTARC2, CRPPA, TEDC1, TEDC2, H2BC5,
H2BC9, SHISAL1, ATOSA, ZFTRAF1, H2AC11, ARMH1, SHISAL2B, H2BC4, VMA22, SLC68A1, LOXL1, TRPC1, MGMT, TYW1, PIR, FXN, GPR107, SGSM1, ZBTB25, GNB1L, SLC35F1, MARK4, CRNKL1, HOOK1, MAU2,
ZC2HC1A, MEA1, HAUS4, RALGAPA1, PHACTR4, HMGN1, ITGAE, ZNF254, DBF4, ATP6V1G1, PIK3C3, APRT, ATP5MC3, GOLGA2, FUT9, ZNF655, SETBP1, INTS12, SLC29A2, UNC79, LY75, ARL10, R3HCC1, SNAI3, ABCA1,
YIF1B, KAT5, ZNF551, ARHGEF18, TSEN15, TCL1B, RABL2A, CYB5R4, SLC25A16, MAK, RECQL4, STARD8, DOK5, BUB1B-PAK6, MARCHF8, CCDC191, GOLGB1, IFITM2, PTCH2, LPAR1, TRIM4, ZNF599, COL6A2, FADD, OTUD7A,
DMD, TSPAN33, NOL12, INPP5B, SETD6, EXOC7, PRKAA1, ZNF41, ZNF202, SMN1, STK40, ZNF584, TRIM66, DTX1, C5, SCAMP3, FMO5, KIAA0040, SRP14, MSMB, HLA-DQB2, CCDC170, TRIML1, ZNF831, SAP30,
HSFX2, KRTAP1-3, LGALS9C, LRRN4, ETV3L, OPALIN, PCSK4, PPP1R13L, WNT10B, GAS2L2, CPN1, TBKBP1, BHMT, OPTC, POU4F3, ERVV-1, SPTA1, NAT8, TYR, PDX1, QPCT, NKX6-3, SLC25A34, MOBP, CALY,
SPRR3, DCT, CDH22, ERCC6, RFPL4A, RGS2, RGS8, AKR7A3, LHX3, DND1, IGLL5, CDPF1, PEX11G, PRH2, PLAC8, PRSS37, DLX2, VAV1, CRHBP, KLC4, VWF, SIGLEC12, AGAP2, DOCK8, ANKRD53,
RBM24, EPHA6, MXRA5, ITGB6, TCTA, APOBEC2, CTXN3, DMRTA2, MSR1, AVIL, CHRNA2, CHRNA3, AQP12B, SIRPD, PRPH, CFAP47, ASTL, KLK2, KLK4, KLK5, MDGA1, SLC31A2, MLIP, CHCHD10, LACRT,
RNF122, P2RX4, RMDN2, CNGB3, LIN7B, CHI3L2, TEKT5, IL1B, BCO1, SERPINA3, SPATA45, PRIM2, MUC17, COX7B2, P2RY12, SCGB1D1, HCLS1, ST6GAL2, CGB1, C1orf94, POU2AF1, ZNF735, MAGEE1, MAMLD1, CBX7,
ERCC2, CLEC4C, APOC2, HTR1A, AFAP1L1, SPATA3, SIGIRR, F2RL3, SULT2A1, CALHM2, FBP1, GOLGA6B, ZNF620, ENOX1, TLL1, MCAT, KLF2, POU1F1, TIGD3, TIGD5, CYSLTR1, KRT222, QNG1, SLC9B1, LAYN,
CLDN25, PRSS3, PXMP2, NAALADL1, KNCN, AQP4, ETNPPL, BTNL2, S100A12, MAMDC2, DQX1, LETM2, TCEANC, CST6, ZNF546, CRNN, GP5, EDA2R, C20orf173, SUPT20HL2, TGFA, SLC13A2, RGS13, RGS18, GRIN1,
RAB40B, PHLDA2, OR6P1, SMKR1, MR1, SOWAHA, CALCRL, PRKACG, SEMG2, CCL23, FNDC5, MATN4, A3GALT2, TMEM102, KRT4, RPA4, C22orf15, DUSP26, EIF5A2, CABP7, CABP5, TMEM74B, LGALS3BP, HGFAC, MPC1L,
CCDC88B, ZHX1, HS3ST6, DYTN, TTYH2, SERPIND1, LYSMD3, LYSMD4, CIDEC, ZNF479, TMEM187, HCAR2, PRNP, PRND, BPIFA1, XAGE1B, ACSM5, BAG2, BATF2, CYP2B6, TBC1D21, ANKRD31, ZXDA, PRRX2, ABCA13,
OR51F1, MAEL, NUTM2A, POU3F3, NRBP2, CARNS1, TYK2, SLITRK4, SLITRK1, MSTN, DLG2, GH2, MT1M, MT1H, MT1A, GLTPD2, WBP2NL, CERCAM, JUN, MOXD1, FSTL5, KCNJ15, KCNJ14, FLG2, TESK1,
ASAH2, EIF3C, ZBED6, TICAM1, REEP6, PDGFB, DMRTC1, PARP15, RPS6KL1, CCDC167, RASEF, C10orf95, CCNO, TEX35, SLCO1C1, SAP25, FRMPD3, SLX1A, AMDHD2, ZPLD1, PPP1R37, SPDYE2B, HTN3, SSX7, PGM2,
SHBG, IFITM10, ANGPTL5, ANGPTL2, BANF2, AHSP, NKPD1, GTSF1L, SAYSD1, DNAH5, DNAH9, FOXB2, SOX30, KRTAP9-7, GPR179, CEACAM20, CEACAM21, TCF15, ANPEP, IL17F, IL17A, JAM2, KIF12, NLRP9, ZFP37,
NLRP11, SNX11, IRX5, CLEC2B, GPRASP1, OR6B2, STK32A, AREG, PITX2, ALDH1A1, OR52A1, FAT4, TRAF1, NR2F2, MAP3K3, PRSS21, KRTAP4-3, KRTAP12-1, RNASEL, CCDC83, LHX1, EXOC8, TSPEAR, RAMP1, ANKRD49,
DCLRE1A, UPP2, MC2R, SLC22A6, ITIH1, ITIH4, TNFSF4, MYL4, MYL1, FRG2B, AIPL1, IKZF1, NAALAD2, TMC1, MYO1E, PGBD4, LGALS8, TBC1D3, BMP5, BMP4, MTURN, TTC6, PRDM13, ACOT12, DIO3,
ATOH8, CDK15, MMP23B, HLA-DRB1, KRT74, KRT72, LBX2, GIMD1, NAA11, TREML2, SLC44A4, FERD3L, S100A9, S100A8, RIMBP3B, ZNF699, TCP11, YY2, PDZK1, C8orf74, TMEM82, ANKK1, MAGED4, NEUROG2, TRIM40,
IVL, GAGE12E, MCOLN1, FABP12, CCNE2, RLN3, CPB2, CPB1, CRX, GPD1L, CD69, CD68, ZNF324B, SERPINF2, KIAA2012, OR52B6, KCNIP2, RGPD6, RAB20, LCN12, TMEM71, MS4A18, OR1L1, C9orf153, ZSCAN22,
TDRD7, ZNF518B, B3GALNT1, ZNF557, DEFB124, OR13C2, SFTPB, ADAMTSL5, CA9, ZNF792, CYP4F11, TRPV6, TRPV3, PRAMEF4, F8A3, SLC5A12, TNFAIP3, FHL5, ARHGEF15, OR51D1, VAMP5, SLC23A1, PLEKHB1, MYOM1, MID2,
GPR25, TNFSF11, DIRAS2, FABP4, GABRA6, NEU1, SCNN1G, NFAM1, LILRB2, SSMEM1, SULT1A3, DPYS, GFAP, TYRP1, TRIL, BMP8A, SLC15A4, PAX8, MBD3L3, KCNJ6, AIFM3, DCDC2, CCL1, CCL7, CCL8,
PERM1, GPIHBP1, SLC25A41, IQCC, BLK, MYBPC3, CNTNAP3B, SOX14, HES3, OR5K2, SLC35G4, EPPIN, NDST3, SYDE2, UGT1A6, KRTAP10-9, MAGEA4, TRIM10, TRIM15, CCRL2, CD209, SPINK7, SPINK4, PLIN1, OR51A7,
EGFL8, PTGES, SPATA31A6, OR52A5, PTX3, BSND, OR8A1, PRR23C, ENTHD1, SMARCAL1, METRNL, OR51G2, NPPC, DUXB, CTRC, NIPSNAP3B, SLC26A9, GIP, SCGN, WDR81, USP26, MAP3K7CL, CARD14, FMNL1, NR1H4,
MYO7A, ALK, SUCLA2, ZNF19, P3H3, ZACN, SOX7, MALL, TBC1D3K, IFNA1, LDHD, FAM90A26, TMPRSS11B, EIF2B4, CFHR2, PLVAP, ACR, ADAM30, KLF17, KLK1, PITPNM2, DDX43, NFIL3, OR2A5, RLBP1,
PCDHGA10, OR4N5, ACTL10, FOXD4, CAPN14, SVEP1, GGT6, PTPRE, PTPRH, MAP1LC3A, EIF4A3, APC2, SLC25A14, TRIM67, SERTAD1, ACMSD, PPP1R42, OR7C2, OR7C1, OR6C3, OR6C1, GHSR, PRPS1L1, NPHP1, SCN10A,
CLGN, CKM, OR51B2, OR52D1, AMHR2, CATSPER1, ZIC1, SCRT2, TACSTD2, HAPLN3, CCDC92, ADGRG1, IAPP, PDE1A, BMI1, RUNX3, LYLDT1, KLRF2, C1QL1, SCN7A, C1QTNF2, KCNT1, OSCP1, FOXI2, APOLD1,
CCR2, TSPO2, PGLYRP4, SAA4, PTCHD3, PPM1M, C6, TAS1R1, MFRP, COX8C, BEST2, FOXD4L6, PCDHGC5, WDR93, SMCP, LTF, PTK2B, MROH5, CSAG1, INSIG2, ARL14EPL, KRTAP7-1, SMTNL2, RDH8, GCG,
GCK, IGSF23, IGSF22, GRID1, SLC2A8, SLC2A2, OR6C68, SPRR2D, SPRR2B, OTOR, DUSP7, BMP10, RHCG, MGAT4D, TNNC2, HRNR, VN1R2, LCE3D, EFNB1, OR10H3, USP6, ZNF726, GBP7, GBP6, STAT4,
HAO2, RIPOR1, NAXD, TTLL13, GRAMD2A, ABITRAM, TOMT, H2BC12, H2AC8, CILK1, GPRASP3, HJV, CFAP119, PIERCE2, TRARG1, TRMT9B, MATCAP1, PCARE, SOFU1, DEFB131B, CFAP206, ODAPH, H4C9, PPP1R2C, H2BC17,
H1-7, GARIN5B, H2BW2, DNAAF6, ARMH2, PEAK3, NPIPB2, POU2AF2, H4C6, H3C4, RTL4, FNDC10, RAMACL, SRARP, INSYN1, AGA-DT, FAM240A, SPEM3, PRR20G, H3Y2, HSFX4, SLC67A1, ZC3H11C, CIMAP2, FAM90A12

Decreased expression (542):
ATXN2L, SULF2, CNIH3, ARNT, NAXE, ADI1, GNAI1, OTUD4, CREBZF, MRPL58, MAML3, DNAJC10, SMOC2, ZNF586, SLC25A43, NAA10, SLC39A9, EVL, SAFB2, POLR2D, TTC9, FEM1A, UTP20, CAPZA1, KIF20B,
SLC35F3, WBP4, RMND1, ARMC10, EIF2A, ZNF219, MRPL50, JADE3, ACP6, OTUD7B, ARID4A, FAM174A, ACTR10, COPS7B, HELB, DGCR2, PYROXD1, POP4, VPS33A, CBX6, CTTNBP2NL, FRY, EOGT, MFSD12, RBM4B,
ST3GAL6, KLHL42, KLF3, VAMP7, SH3BP4, RGS17, NR3C1, ZNF749, AJUBA, COQ7, HOMER3, IL34, TIRAP, POLI, LMO7, PITRM1, MPP2, TCEAL3, SLC2A14, SYNDIG1, CEP97, PEX11B, ATP6V1H, KCNK1, UTP23,
CCDC59, DRC11, BCAP29, SHC3, ARHGDIA, DNAJC25, TWF2, LRFN5, TMEM14A, IFT140, SKP2, FAM53C, RELL2, TNFAIP8, PGCKA1, DECR1, GIPC2, CDIP1, TNFRSF11A, GRAMD2B, MDC1, FAM204A, POMGNT2, WASHC2A, GAMT,
ENO4, TP53I3, DCTN5, PRR36, NBPF12, TMEM43, EEIG1, TRIM6, GET3, ZFHX3, ALKBH2, MEAK7, MINDY3, HSPA2, MARCHF3, RB1, PABIR2, FAM219B, ACY1, ACIN1, LLGL2, USF2, MYO9A, DRC8, KHDRBS3,
B4GALT6, MRPL16, AP3S2, STON2, SHLD2, CDR2, VMA21, RPL23A, PAGR1, TMEFF1, MDH1, MTHFD2, GNL2, PGAP2, TMEM70, MTX1, MIX23, RALGPS1, PRKD2, UROD, ASXL1, PTPRF, RC3H2, TOX3, SCAMP1,
C19orf25, GBF1, KLHL13, ALG5, BACC1, ZDHHC7, DMXL1, ZNF721, EFNA5, DNAJC8, FBXO21, ATP6V1C1, UBE2O, SMARCB1, TMED2, DENND10, PALB2, BRCA1, THAP12, RNF167, MINDY2, MICALL1, HGS, PDIA6, ZDHHC6,
NUP50, EEF1AKMT2, PPARD, SLC25A42, PAIP2B, TRA2B, EEIG2, MIA2, ZNG1A, CSKMT, USP53, ARB2A, KAT8, RFTN2, RPS17, PFDN4, STC2, TFRC, TARS3, RBM7, FBXO2, SPICE1, DSG2, EPHX3, ARMC6,
TESMIN, SH3BGRL2, PHKG2, PGAP6, LITAF, SIRT1, RALGAPA2, FLII, H3-3B, WASF1, JKAMP, KDM4C, L1TD1, ATG3, PRR13, COG6, CNIH1, RANBP2, DPP3, MTFMT, ECI2, BNC2, PIP5K1B, TOP3A, YIPF5,
CYB561, EIF4B, TAB3, SORL1, THOC3, KGD4, ARL8B, THBS1, RAB38, PNPLA3, MSH6, SLC25A1, PTN, USP49, SOCS7, SOCS4, RBM42, RBM41, RPS6, RPS9, RPL29, TMEM232, MMGT1, ZSWIM4, ODR4,
PRUNE1, GOLGA5, BBC3, CARD19, PKDCC, NAA60, SLC49A4, RTL8C, NELL2, STAM2, HMGXB4, NEXN, RPL41, ZNF507, YAE1, USP44, SRSF3, NDUFA10, NRF1, RPS14, PTGFRN, LRFN2, PYCR1, LSM14B, PTEN,
PKNOX1, FAM234A, ERBB3, DEPDC5, RCC1L, PMPCB, CRACD, ATP5MG, SLC26A5, RPGR, PPP1R14B, MTPAP, TMEM209, HPN, RPL4, BRWD3, WDR44, WDR46, MAP3K13, NMT2, MCM8, DNAJC13, CHID1, PLGRKT, TMED1,
CHSY1, TRMU, MAPK1, ZNF426, CSRNP3, SNAPC3, KIF3B, KIF3C, SEL1L, PFKL, CKAP5, FIS1, PRSS8, MAT2B, GLYATL2, BDH2, CHMP2A, RREB1, RNF19A, MRPL48, NEK6, ZHX2, NFATC2IP, TM9SF4, PLA2G4C,
ALPK3, GNA14, PLSCR3, FHL2, TP53BP1, MAN1A2, THADA, STT3A, SLC13A3, HIF3A, ZNF706, ZNF704, PNP, C14orf93, CMTM8, AUH, B3GAT3, EZR, ADGRL1, COX5B, ALG6, NOTCH2, NOTCH3, DHRS11, SLC25A37,
SLC25A33, ANAPC1, HMGB3, ZNF417, WWOX, ARHGAP44, LPCAT1, PECR, DDIT4, PSMB8, PPP3CB, FKBP10, FBXO11, FKBP1B, ACSS2, ILF2, PPP1R21, LRAT, NFYC, CYTH1, SRSF11, RNASEH2B, PMAIP1, LRP1, CAMLG,
VRTN, CDCA4, CDCA5, FDFT1, TTC12, MRPL13, PPIA, LRRC1, AGAP4, CDK2AP2, SOS2, SMARCC2, RIF1, DEXI, TRABD2B, WWP1, NFKBIB, TSPYL5, B4GALNT3, STRAP, PTGR2, PPP4R4, KDM5A, GATM, APIP,
SYNGR1, TSC1, RPL35A, STRADB, CTTN, GRN, MRGBP, NENF, TET1, GLMP, CAPZB, ZNF821, UBR4, PSMA1, SLC35E3, GALNT8, PRKX, RBFOX2, NUMA1, COTL1, GRM3, PRPF19, CSTB, CENPM, DHX38,
PDE8A, CLASP1, RBM15B, KANSL2, ARHGEF26, CTDSP2, SUMF1, ITGAV, SAR1A, RAD1, FUS, COQ2, SLC44A3, AK4, MME, TMX2, SLC24A3, TRUB1, ARHGEF2, AAMP, ZNF382, LPXN, EGLN3, TAF6, NAPA,
WDR77, C5orf15, ACTR3, RUFY1, PRPF40A, CCNJ, PPP1R7, GRIN2D, GEMIN6, MED31, PRELID2, CARD11, SNRNP40, ARMCX3, JPH4, SMAD4, UFM1, ZFP36L2, TRIP13, CLCN3, KYAT1, UBE2Q2, PPRC1, KNSTRN, CFAP97,
SORD, ORC4, HCFC1, MMD, TOMM70, ZBTB43, KALRN, CYTH3, ADAT2, SHPK, HERPUD1, WWTR1, AFTPH, CORO2A, KATNA1, NUCB1, PYCR2, CHN2, ANXA2, SIX4, FAM20B, PLOD2, GTF3C1, GFPT2, S100A10,
SRSF7, MCM10, TMEM64, NREP, KPNA6, UBAP2, ETV1, CDC20, QTRT2, RPL17, DPYSL2, TMEM87A, PLEKHB2, EEF1E1, UBE2M, RDH14, MAGOHB, RAB11FIP4, HABP4, ZNF592, SLC25A38, TMEM126A, GRIPAP1, PCBD1, DLGAP5,
PDLIM5, GGPS1, CUL2, HS6ST1, CCDC171, AGTRAP, COPB1, POLR2C, SDHD, KDM4B, MRPS12, NUDT15, HADH, LSM7, NRAS, RPLP0, MICAL3
